LJP005 BT20 24H-CP466722-10
Homo sapiens, Enrichr library LINCS L1000 Chem Pert

Set type: genes differentially expressed after treatment with a drug or compound
Resource: https://clue.io/

Up-regulated or higher (56):
POU2AF1 SPAG4 JCHAIN LAMP5 CEACAM5 XPOT MLPH CST1 TFF1 MAFF FBP1 PTPRN2 DDIT4 CTH CDK5RAP3 SRGN RNASE6 CHAC1 IRS2 CASP1 H2BC8 EVI2A CARS1 IGKV4-1 TFF3
MARS1 OAS1 AARS1 MT1G ECHDC2 PCK2 SLC7A11 TSC22D3 IGL EPRS1 TCIM XIST PTCH1 EIF4EBP1 DACH1 SLC35B1 PRUNE2 SLC38A2 ASNS LMO3 CDK19 ATF4 IGLJ3 MT1F TOB1
PCDH9 SST PSAT1 SAT1 P4HTM GUSBP11

Down-regulated or lower (52):
- AKR1C1 (aldo-keto reductase family 1 member C1)
- AKR1C2 (aldo-keto reductase family 1 member C2)
- ALDH1A3 (aldehyde dehydrogenase 1 family member A3)
- ANXA3 (annexin A3)
- ATP1B1 (ATPase Na+/K+ transporting subunit beta 1)
- BAMBI (BMP and activin membrane bound inhibitor)
- C1orf116 (chromosome 1 open reading frame 116)
- C3 (complement C3)
- CAV2 (caveolin 2)
- CD24 (CD24 molecule)
- CDH3 (cadherin 3)
- CHSY1 (chondroitin sulfate synthase 1)
- CIAO3 (cytosolic iron-sulfur assembly component 3)
- CLCA2 (chloride channel accessory 2)
- DBI (diazepam binding inhibitor, acyl-CoA binding protein)
- ECHDC3 (enoyl-CoA hydratase domain containing 3)
- EFEMP1 (EGF-like fibulin extracellular matrix protein 1)
- FLNA (filamin A)
- FLRT3 (fibronectin leucine rich transmembrane protein 3)
- GATA6 (GATA binding protein 6)
- HMOX1 (heme oxygenase 1)
- KRT14 (keratin 14)
- KRT17 (keratin 17)
- KRT19 (keratin 19)
- KRT5 (keratin 5)
- KRT6B (keratin 6B)
- LGALS3BP (galectin 3 binding protein)
- MARCKSL1 (MARCKS like 1)
- MATN2 (matrilin 2)
- MYL9 (myosin light chain 9)
- NFIB (nuclear factor I B)
- NPR3 (natriuretic peptide receptor 3)
- NRIP1 (nuclear receptor interacting protein 1)
- NXN (nucleoredoxin)
- OAT (ornithine aminotransferase)
- PDLIM1 (PDZ and LIM domain 1)
- PIK3R1 (phosphoinositide-3-kinase regulatory subunit 1)
- PLAAT4 (phospholipase A and acyltransferase 4)
- PPL (periplakin)
- PSMB8 (proteasome 20S subunit beta 8)
- RFTN1 (raftlin, lipid raft linker 1)
- RNF128 (ring finger protein 128)
- S100A8 (S100 calcium binding protein A8)
- S100A9 (S100 calcium binding protein A9)
- SFN (stratifin)
- SORL1 (sortilin related receptor 1)
- TACSTD2 (tumor associated calcium signal transducer 2)
- TAGLN2 (transgelin 2)
- TLCD3A (TLC domain containing 3A)
- TM4SF1 (transmembrane 4 L six family member 1)
- TPD52L1 (TPD52 like 1)
- VGLL1 (vestigial like family member 1)
